Organism: Homo sapiens
Source: Harmonizome dataset LINCS L1000 CMAP Signatures of Differentially Expressed Genes for Small Molecules
Set type: small molecule perturbation
Association: gene-small molecule associations by differential expression of gene following small molecule perturbation
Measurement: gene expression by L1000 assay

Increased expression (23):
- AKAP12 (A-kinase anchoring protein 12)
- BHLHE40 (basic helix-loop-helix family member e40)
- CAST (calpastatin)
- CTSG (cathepsin G)
- DUSP4 (dual specificity phosphatase 4)
- FABP5 (fatty acid binding protein 5)
- FCGBP (Fc gamma binding protein)
- FOSL1 (FOS like 1, AP-1 transcription factor subunit)
- GALNT7 (polypeptide N-acetylgalactosaminyltransferase 7)
- IER3 (immediate early response 3)
- IGFBP4 (insulin like growth factor binding protein 4)
- LTF (lactotransferrin)
- MALL (mal, T cell differentiation protein like)
- MAOB (monoamine oxidase B)
- MYC (MYC proto-oncogene, bHLH transcription factor)
- PLAUR (plasminogen activator, urokinase receptor)
- RELB (RELB proto-oncogene, NF-kB subunit)
- SLC16A3 (solute carrier family 16 member 3)
- SLC75A1 (solute carrier family 75 member 1)
- SRGN (serglycin)
- ST3GAL5 (ST3 beta-galactoside alpha-2,3-sialyltransferase 5)
- TIPARP (TCDD inducible poly(ADP-ribose) polymerase)
- YBX3 (Y-box binding protein 3)

Decreased expression (16):
1060P11.3, CEP15, ERBB4, GSTA1, HMGCS1, IDI1, INSIG1, ISOC1, LUC7L3, MAFB, RPS27L, RXYLT1, SCD, SHANK2, SLC7A7, SPINK1

Gene list: BRD-K22096725_-666_MCF7_6.0_h_10.0_um
